Gene set: Endothelial Regeneration Angiocrine Lactate GSE148584 1
Species: Mus musculus
Database: Enrichr library RNAseq Automatic GEO Signatures Mouse
Study: GSE148584
Set type: genes differentially expressed between conditions of a GEO RNA-seq study

Up-regulated or higher (250):
4932416K20Rik, Abca9, Acta1, Actc1, Actn2, Adam22, Adcy3, Aif1, Arhgap9, Arhgef10, Arhgef2, Best1, Bgn, Bicc1, Birc3, C1qa, C1qb, C1qc, C1qtnf1, C1qtnf12, C1qtnf3, C2, C2cd4c, C3, C4b,
Cacna1a, Cald1, Calhm6, Camk2a, Ccl8, Cd22, Cd300ld5, Cd4, Cd72, Cd81, Cd82, Cdkn1c, Cfb, Chp2, Chst2, Chst7, Ckmt1, Clec10a, Clec12a, Clec4a1, Clec4a3, Clec4n, Cmtm4, Col14a1, Col1a1,
Col1a2, Col3a1, Col5a1, Col5a2, Col6a1, Col6a3, Colq, Coq8a, Cox7a2l, Cp, Cpq, Csad, Csf1r, Ctsf, Cxcl16, Cxcl9, D430041D05Rik, Des, Dip2b, Dlx6, Dnaaf3, Dnase1l3, Dnmt3a, Dst, Efna4,
Enpep, Enpp4, Ephx1, Epsti1, Eva1b, Fam174a, Fat3, Fcgrt, Fcna, Fgd3, Fxyd2, Gbp2, Gdf7, Ggt5, Glul, Gm10039, Gm10134, GM10172, Gm10288, Gm12895, Gm14914, Gm14917, Gm16487, Gm18666, GM20489,
Gm28041, Gm9169, Gna12, Gpr155, Gpr162, Gpr68, Gprc5c, Grap, Grb10, H2-D1, H2-K1, H2-M2, H2-M3, H2-Q4, H2-Q6, H2-Q7, H2-T23, Hebp1, Hfe, Hspb8, Igf1, Igf2, Ighm, Iigp1, Il4i1,
Inpp4b, Itm2b, Itm2c, Jak3, Kbtbd11, Kcnj10, Kif3c, Lag3, Lhx5, Limd2, Lrrc7, Lst1, Maged1, Mettl3, Mmp14, Mrc2, Ms4a7, Mtcl2, Mycl, Myh1, Myh3, Myh8, Myl1, Myl4, Mylpf,
Myog, Ncoa4, Neu1, Nfkb2, Nol3, Nynrin, Obscn, Optc, P3h3, Pdgfb, Pdgfc, Pdlim4, Phldb3, Phyhd1, Pianp, Pik3c2b, Pink1, Pla2g15, Pld4, Plekhg5, Pltp, Postn, Ppp1r12b, Prkcb, Prss43,
Ptms, Ptprs, Rab11fip5, Rab38, Rab40b, Rasa4, Rdh5, Relb, Reps2, Rgs20, Rnf144b, Rogdi, RP23-179K7.3, RP23-402O17.1, Rps9, Rrad, Rxrb, Samd4, Samtor, Scarf1, Scn1b, Selenop, Serpina3g, Sez6, Sh3pxd2a,
Shisa9, Slamf8, Slamf9, Slc17a8, Slc1a3, Slc25a10, Slc25a42, Slc29a1, Slc40a1, Slc6a5, Smim24, Snn, Snrp1c-ps1, Snta1, Snupn, Sorbs3, Speg, Synpo2, Tanc2, Tbc1d16, Tbc1d30, Tbc1d4, Tgfbr2, Tlcd5, Tln2,
Tlr9, Tmcc3, Tmem170, Tmem176a, Tmem176b, Tmem221, Tnc, Tnfrsf14, Tnip1, Tnnc2, Tnni1, Tnnt2, Tnnt3, Tpm2, Treml2, Ttn, Unc93b1, Urgcp, Ust, Vcam1, Vgll3, Vldlr, Zkscan17, Zmiz2, Zmynd15

Down-regulated or lower (250):
1810055G02Rik, Add3, Adss1, AI607873, Ak6, Alcam, Amd1, Ap3m1, Api5, Arpc3, Atf3, Atp1a3, Atp2b4, Atp5mc1, Atp5mj, Atp6v0e, Atp8b4, Azin1, Baz1a, BC002163, Bcar3, Bclaf1, Bclaf3, Bdp1, Bola3,
Calm2, Camk2d, Capza1, Card19, Casp8ap2, Ccar1, Ccdc88c, Ccl2, Ccl6, Ccl9, Ccnk, Ccr1, Ccr2, Cd109, Cd164, Cd177, Cd24a, Cd68, Cd69, Cdkn1a, Ceacam1, Cgnl1, Chil3, Chst1, Clec4e,
Commd3, Cox6c, Cox7b, Cpeb2, Ctrc, Cxcl2, Dennd10, Dennd4c, Dll4, Dnaja1, Dnm1l, Ece1, Eif1a, Eif3j2, Eif4a-ps4, Ell2, Elovl1, Emp1, Emp3, Ergic1, Erp44, Evi2b, Ezr, F7, Fabp3,
Fabp7, Fbxo33, Fn1, Fry, Fubp1, Glipr2, Gm10053, Gm13092, Gm13461, Gm15427, Gm28438, Gm42674, Gm5641, Gm6501, Gm7206, Gm7367, Gm8116, Gnai3, Gprc5b, Gtf2f2, Gtf2h1, Gtf2h2, H2ac19, H2ac23, Hnrnpdl,
Ibtk, Id2, Isyna1, Itgb7, Jag1, Klf2, Klf4, Klf6, Kmt5a, Kras, L1cam, Lgals1, Lgals3, Lilrb4a, Lin54, Lrrfip1, Lrrfip2, Ly6c2, Maml3, Man2a1, Manf, Map4k1, Mapk6, Me2, Med10,
Med15, Megf9, Memo1, Milr1, Mki67, Mmp19, Mphosph10, Mrpl20, Mrpl42, Mrps22, Mrtfb, Msr1, mt-Atp6, mt-Co3, mt-Cytb, mt-Nd1, mt-Nd2, mt-Nd4, mt-Nd4l, mt-Nd5, Naa20, Ncoa6, Ndufa12, Ndufb4c, Necap1,
Nek6, Nqo2, Nr4a2, Olr1, Orc2, P2ry10b, Palm, Papss2, Pdlim7, Pet100, Pfdn1, Pgam1, Plaur, Plcb1, Plcxd2, Plin2, Plk2, Pnpt1, Ppig, Ppp1r2, Prpf40a, Prrc2c, Psma2, Psma3, Psmb2,
Psmd12, Psmd8, Ptp4a1, R3hdm1, Rab1a, Rab6a, Rab7b, Ralgapa1, Rasgef1b, Rbms1, Rexo2, Rgcc, Rhov, Ripk2, Robo4, Rpl29, S100a11, Scamp3, Cd36, Sec11c, Sec24a, Sec61g, Sec63, Septin7, Spp1,
Sh2b2, Sh3bp5, Gda, Slc35b1, Slc38a1, Slc66a3, Lat2, Slc7a8, Slfn10, Slk, Sltm, Sort1, Spsb4, Srp54b, Srrm1, Srsf2, Ssb, Ssr4, St3gal5, Stx3, Suco, Tbc1d2, Tcerg1, Tes, Thbs1, Tmco1,
Tmed5, Tmem126a, Tmsb10, Tnf, Tnip3, Top1, Tppp3, Tpr, Tpt1-ps3, Tra2b, Tuba4a, Ube2a, Ube2n, Ube2n-ps1, Uchl5, Ugp2, Uso1, Vcan, Vps13c, Washc5, Xpo1, Zbed4, Zfp207, Zfp280c
